Gene list: 9hr dantrolene
Species: Rattus norvegicus
Database: Enrichr library TG GATES 2020
Set type: genes differentially expressed in rat or human cells and tissues after a compound
Resource: https://toxico.nibiohn.go.jp/english/

Genes (426):
Abcc2, Abcg5, Abcg8, Abhd15, Abhd2, Abhd5, Acacb, Acly, Aco2, Acot9, Acsl3, Actn1, Acyp1, Acyp2, Adamts9, Adgrf5, Adh4, Adipor2, Agpat2, Ak4, Akap9, Akr1c3, Alad, Aldh5a1, Alpl,
Amigo3, Anks1b, Anxa2, Anxa3, Apol7a, Apol9a, Arfgap1, Por, Asl, Aspg, Asph, Atp1b1, Avpr1a, Bace2, BCL2A1A, Bcl2l11, Bcl6b, Bco1, Bdh1, Bhlha15, Brwd1, C17h5orf24, C2cd2l, Ca8, Cabcoco1,
Calcb, Capg, Carhsp1, Cars1, Cav2, Cblc, Ccl24, Ccl6, Ccnd1, Ccnd2, Cd276, Cd38, Cd74, Cd79b, Cdc50b, Cdt1, Cebpd, Cemip, Cetn4, Cgref1, Chchd7, Chek1, Chka, Chmp4c, Cldn10,
Cldn25, Clec14a, Clic4, Cmtm3, Cmtm6, Cnn3, Cnpl, Cog3, Col5a1, Coq8a, Coro1a, Cotl1, Cpa3, Cpt2, Cptp, Crem, Crip1, Crip2, Crym, Cth, Cxcl12, Cxcl9, Cyb5b, Cyba, Cyp26a1,
Cyp26b1, Cyp2c22, Cyp2d4, Cyp4f6, Cyp51, Dab1, Dact2, Ddx17, Desi2, Dhcr7, Dhdds, Dhrs3, Dipk1c, Disp1, Dlgap1, Dnajb9, Dpysl3, Dram1, Dynlt3, Dyrk2, Edem1, Ednrb, Eea1, Egr1, Eif4ebp3,
Elapor1, Emc9, Emid1, Emilin1, Emp1, Enpp2, Eny2, Eogt, Epcam, Esm1, Etfrf1, Exosc5, Extl1, Fabp3, Fads1, Fads2, Fam167b, Faxdc2, Fbxo27, Fcer1g, Fcgr3a, Fdft1, Fdps, Fgfr1, Fgfr2,
Fgfr3, Fgl2, Fgr, Fkbp11, Fkbp5, Fmo2, Fmo3, Fn3k, Foxred1, Fstl1, Fzd4, Gadd45g, Galm, Gask1b, Gbp2, Gbp7, Gclm, Glcci1, GM13377, Gmppb, Gna14, Gnb5, Golim4, Got1, Gprc5c,
Gpt, Gucy1b2, Hao2, Hck, Hdc, Hddc3, Hdhd3, Helz2, Hes6, Hlcs, Hmcn2, Hmgcs1, Homer2, Hpgds, Hspa13, Hyou1, Icam2, Id4, Idi1, Ifgga2l1, IFI211, Ifit2, Ifit3, Igtp, Il7,
Ing2, Inhba, Insig1, Irf2bp2, Irf7, Irf9, IRGM1, Isg15, Islr, Kdm5c, Kgd4, Kif21a, Klc4, Klf6, L3hypdh, Lbhd2, Lcp1, Ldlrap1, Lgals2, Lgals3bp, Lig3, Lims2, Lin7a, LOC100366216, LOC100909491,
LOC100910973, LOC100911030, LOC100911671, LOC102546432, LOC102546992, LOC102547700, LOC102550246, LOC102550824, Lrat, Lrrfip1, Ly6e, Ly86, Mad1l1, Maged2, Map3k12, Mapk9, MCHM2, Mcm4, Mcm5, Mcm6, Mcm7, Mcpt1, Mcrip2, Mdh1, Mfsd11,
Mgat2, Mllt3, Mlxipl, Mov10, Mrps35, Ms4a6a, Msl3l2, Msmo1, Msn, Mvd, Mx1, Mx2, Myo1b, Myom1, Nat8, Ndst1, Nectin2, Nherf1, Nme6, Nr0b2, Nr3c1, Nrbp2, Nrep, Nsdhl, Oasl2,
Osbpl1a, Otud1, Oxnad1, P2rx7, P2ry14, Pabpc1l2a, Pak1ip1, Pals2, Paqr7, Paqr9, Parp14, Pcbp4, Pcsk9, Pde4dip, Pdgfrb, Pdlim1, Pea15, Pex14, Phb2, Phtf1, Phtf2, Pklr, Pla2g12a, Pla2g4a, Plaa,
Plau, Plce1, Pld1, Pmepa1, Pmvk, Pola2, Poteml2, Ppdpf, Ppfibp2, Ppif, Ppm1k, Ppm1l, Ppp2r2b, Prelp, Prkcb, Prodh1, Prr5l, Prss23, PRSS43, Prss8, Prune2, Ptgs1, Ptpdc1, Ptpn21, Ptprf,
Pycard, Qrsl1, Rarres1, Rasgrp2, Rbbp6, Rbl2, Retreg1, RGD1559600, Rhbdf1, Rig1, Rnf141, RT1-Da, RT1-S3, S100a11, Sclt1, Scly, Scnn1a, Sec24d, Sectm1b, Selenos, Sephs2, Serpina7, Serpinb9, Serpinh1, Sgk1,
Sh3bgrl3, Sh3gl3, Shank2, Sidt1, Sin3a, Slc10a7, Slc12a3, Slc13a4, Slc16a10, Slc17a2, Slc22a5, Slc25a24, Slc30a3, Slc33a1, Slc35b1, Slc35d2, Slc37a4, Slc40a1, Slc41a3, Slc46a1, Slc49a4, Slc6a9, Slco1a4, Slco2a1, Slfn3,
Smad5, Smim26, Spon2, Spryd7, Sqle, Srp54a, Stac3, Stk4, Stra6l, Strn, Sult1c3, Syne1, Synpo, Tap2, Tbc1d15, Tcea3, Tceal1, Tead1, Tent5c, Tet3, Tgm2, Thnsl1, Tifab, Timm8a1, Tlr4,
Tm2d2, Tmed5, Tmem106a, Tmem131, Tmem144, Tmem163, Tmem38b, Tmem39a, Tmem64, Tom1l3, Tomm5, Tomt, Tpm4, Trabd, Trpc2, Ttc8, Uba5, Vldlr, Vmac, Vps26c, Wasl, Wwc1, Zfp367, Zfp385a, Zfp574,
ZFP750
